AB-02-TI14_0.1uM
Homo sapiens, Harmonizome dataset NIBR DRUG-seq U2OS MoA Box Gene Expression Profiles

Dose=0.1uM, (R)-N-[2-Chloro-4-(piperazinosulfonyl)phenyl]-2-methyl-2-hydroxy-3,3,3-trifluoropropionamide, Pyruvate Dehydrogenase Kinase (PDHK;PDK) Inhibitors targeting PDK2, PDK3, PDK4 (Novartis, 10387163)

Link: https://pubchem.ncbi.nlm.nih.gov/compound/10387163
Set type: drug perturbation
Association: gene-drug perturbation associations by differential expression of gene following drug perturbation
Measurement: gene expression by RNA-seq

Increased expression (20):
- APRT (adenine phosphoribosyltransferase)
- THOC6 (THO complex subunit 6)
- UBE2V1 (ubiquitin conjugating enzyme E2 V1)
- VPS28 (VPS28 subunit of ESCRT-I)
- S100A2 (S100 calcium binding protein A2)
- PPDPF (pancreatic progenitor cell differentiation and proliferation factor)
- CCT7 (chaperonin containing TCP1 subunit 7)
- COX5B (cytochrome c oxidase subunit 5B)
- DMKN (dermokine)
- RPS16 (ribosomal protein S16)
- PDXK (pyridoxal kinase)
- CDC123 (cell division cycle 123)
- PGP (phosphoglycolate phosphatase)
- MRPL37 (mitochondrial ribosomal protein L37)
- RPL18A (ribosomal protein L18a)
- SERP1 (stress associated endoplasmic reticulum protein 1)
- RPLP0 (ribosomal protein lateral stalk subunit P0)
- CISD1 (CDGSH iron sulfur domain 1)
- NDUFA11 (NADH:ubiquinone oxidoreductase subunit A11)
- TRMT112 (tRNA methyltransferase activator subunit 11-2)

Decreased expression (1):
- CCDC167 (coiled-coil domain containing 167)
